# GSE110248 1 V 3 ROMIDEPSIN HUMAN

Organism: Homo sapiens
Source: Enrichr library RummaGEO DrugPerturbations 2025
Set type: genes differentially expressed after treatment with a drug or compound
Resource: https://rummageo.com/

Up-regulated or higher (9):
USP2, BARX1, MPZL1, GPC5, ADGRL1, PURG, APLP1, PIP5KL1, PTPRU

Study: GSE110248
